# Increased/decreased drug resistance in HAP-1, RO-3306 1.5 µM

Organism: Homo sapiens
Source: BioGRID ORCS
Library: CRISPRn (Hundley, 2021) (CRISPRn, knockout, Cas9)
Format: Pool, positive and negative selection
Genes scored: 697
Analysis: Log2 Fold Change (L2FC)
Hit criterion: Score.1 (Log2FC) <= -0.3 AND Score.2 (p-Value) <= 0.01 OR Score.1 (Log2FC) >= 0.3 AND Score.2 (p-Value) <= 0.01
Study: Hundley FV (2021), PMID 33539788

The authors screened for human ubiquitin pathway genes, including 629 E3 ubiquitin ligases and 56 deubiquitinating enzymes (DUBs), whose knockout led to increased resistance to the specified drug (positive log2fc) or increased sensitivity to the drug (negative log2fc).|Biological process: Mitosis

Hits (1):
- RNF187 (ring finger protein 187): Log2FC -0.355

Cells: HAP-1 (Chronic Myelogenous Leukemia Cell Line)
Setup: Drug Exposure, 8 Days, RO-3306 1.5 µM
Phenotype: response to chemicals
